Gene list: HD Markers In Differentiated Human GABAergic Neurons GSE77558
Species: Homo sapiens
Database: Enrichr library HDSigDB Human 2021
Study: GSE77558
Set type: gene signatures collected for Huntington's disease research
Resource: https://www.hdinhd.org/

Genes (360):
ABAT, ABCA13, ABCB9, ABLIM1, ACCS, ACOX2, ACTN1, ACTN4, ADAMTSL2, ADCYAP1, ADD3, AK2, ANO1, ANXA7, APOBEC3B, APOBEC3D, APOBEC3F, APOBEC3G, APOBEC3H, APP, ARHGAP1, ARHGAP22, ARL14EP, ARL4C, ARMCX3,
ARMCX5-GPRASP2, ASAP1, ASS1, ATP6AP2, AXL, AZIN1, B3GALNT1, BCO1, BIRC8, BLOC1S1, BMP4, BRMS1L, BSG, BST2, CACNB2, CADM1, CALD1, CANX, CAT, CD247, CD59, CD83, CDC42EP5, CDH6, CEPT1,
CHM, CHODL, CHST10, CLYBL, CMPK1, CMTM8, CNTNAP2, COL18A1, COL4A1, COL8A1, COMT, CORO2B, CPNE3, CPQ, CREG1, CTDSP1, CTSZ, DDIT4L, DDX3X, DHRS4, DHRS4L1, DHRS4L2, DIP2B, DMRT3, DNAJC15,
DNLZ, ECHDC2, ECRG4, EIF2AK1, ELK1, ELOVL2, EMP1, EOMES, EPHB1, ERMAP, ETS1, EXT2, FAM111A, FAM120A, FAM167A, FAM24A, FAM24B, FARP1, FBXO4, FGF14, FGFRL1, FHL2, FKBP1A, FKBP1C, FNDC3B,
FOXG1, FOXO1, FOXP2, FRZB, FUNDC1, FZD4, FZD5, FZD7, GABRG3, GAD1, GALNT10, GALNT12, GALNT4, GCA, GLMP, GNG11, GPR37, GPRASP2, GRIA3, GRIK2, GRIN3B, GSDMD, GSE1, GSTT1, HDAC4,
HDAC8, HSD17B10, HSD17B12, HTATIP2, IFI27, IFI27L1, IFI27L2, IFIH1, IGFBP3, IGSF1, IKBIP, IL13RA1, IQGAP1, IQGAP2, IRF2BP2, IRS1, ITGB1, ITGB1BP1, ITPRIP, ITPRIPL2, KAT2B, KCNIP3, KCNQ2, KDM6A, KIAA1217,
KIT, KLHDC8B, KLHL13, L3HYPDH, LAMA1, LAMC1, LARP6, LEFTY2, LGALS8, LGALS9, LGALS9B, LGALS9C, LGI2, LHFPL6, LIMA1, LIPG, LMO1, LPP, LRRC1, LYPD1, MACF1, MAGED1, MAMDC2, MAP3K20, MAPK8IP1,
MARVELD3, MBIP, ME1, MED14, METTL21A, MFAP5, MGMT, MICA, MICB, MID1IP1, MKX, MMGT1, MOXD1, MPPED2, MT1X, MT2A, MTERF1, MTHFS, MX1, MX2, MYH9, MYO16, MYOF, N4BP2, NAAA,
NAPRT, NDNF, NECAB1, NECAB2, NEDD4, NEFM, NFE2L2, NFIA, NHS, NKX2-1, NLRP2, NLRP7, NPNT, NR2F1, NR2F2, NRN1, NUCKS1, OCA2, OCIAD2, OCRL, OLFML2A, OSBPL10, PALLD, PAPSS2, PARP10,
PAX6, PCBP3, PCSK5, PDE4D, PDGFC, PDLIM5, PDP1, PEX11G, PGRMC1, PHF19, PIEZO1, PIN4, PIP5K1B, PIP5K1C, PLAU, PLD5, PLEKHA6, PLOD3, PLPPR3, POC1B-GALNT4, POFUT1, POU5F1, POU5F1B, PPP1R1A, PRDM16,
PRDM8, PROK2, PRR5, PSMB8, PTAR1, PTN, PTPRD, QPCT, QSOX1, RAB11FIP1, RAB38, RADIL, RADX, RGL1, RGMB, RGS2, RHOJ, RNLS, RPS26, RPS26P11, RSPO3, RTL5, RTL8A, RTL8B, RTL8C,
RUNX2, RUNX3, S100A4, S100A6, SEMA5A, SEMA6B, SERPINF1, SERPINH1, SGPP2, SH3BGRL, SIPA1L2, SLC16A10, SLC17A6, SLC2A10, SLC2A12, SLC9A6, SLCO1C1, SLF1, SLITRK2, SMN1, SMN2, SNHG7, SOD2, SOX2-OT, SOX8,
SP110, SPARCL1, SPSB2, SREBF1, SRPX2, SRXN1, STAG2, STOX1, SYT7, TANC1, TAP1, TCEAL5, TGFB1I1, THNSL2, TICAM1, TLE2, TLE5, TLE6, TM2D2, TM9SF3, TMEM123, TMEM132D, TMEM43, TMSB4X, TMT1A,
TMTC4, TNFRSF1B, TNNI3, TP53INP1, TRIOBP, TSKU, TSPAN9, TSPYL2, TSPYL3, TSPYL5, TUBB4A, TUBB4B, TXNRD2, UBQLN2, USF1, USP9X, VAMP5, WDR1, WDR44, WDR86, XIAP, ZBTB20, ZBTB42, ZC3HAV1, ZFHX4,
ZFP36L2, ZIC2, ZNF503, ZNF711, ZSCAN5A, ZSCAN5B, ZSCAN5C, ZSCAN5DP, ZXDA, ZXDB
